Gene list: Methylthiouracil_CHP-212
Species: Homo sapiens
Database: Harmonizome dataset Tahoe Therapeutics Tahoe 100M Perturbation Atlas
Description: Methylthiouracil perturbation in CHP-212 cell line (Tahoe Therapeutics)
Set type: drug perturbation
Association: gene-drug perturbation associations by differential expression of gene following drug perturbation
Measurement: gene expression by RNA-seq

Increased expression (100):
FMN1 HSP90AB1 PABPC1 DSCAM DST NAMPT ITPRID2 MBNL1 TLE4 RBPJ PHIP PICALM CNOT1 PRPF8 MED13 UBC LPIN1 QKI CCNL1 PPP4R2 CD44 ARIH1 HELZ HNRNPC DYNC1H1
HIVEP2 CSNK1A1 RAB7A CUL3 SKIC3 MKLN1 SPTBN1 EIF4A3 RAB30 PSME4 EEF1A1 GPC5 CTNNA1 FOXP1 HERC1 ZNF292 CD36 RAPGEF6 UGCG RBBP6 KDM6A GBE1 RBM39 MDM2 EEF2
USP34 MYO1B KHDRBS3 TRA2A FXR1 PCBP2 PUM3 CDC27 KMT2E MAP4K5 RPRD2 BTAF1 KCNMA1 SLC38A2 GPBP1 PELI1 PACSIN2 PPP2R5C ACLY MYO9A MORF4L2 PITPNB COPA RPS6KA3 TRIP12
KDM3A TNKS2 MYO1E TCP1 TXNL1 PDE3A LIMA1 SPPL3 DPH6 TRIB2 GPC6 DTNA NUP58 PHLDA1 AUTS2 NFKB1 TET2 PCNX1 CDK6 UBR5 DHX40 AFF4 CDON EGLN1 FMNL2

Decreased expression (100):
IGF2, NRG1, AKAP12, PTMA, RPL23, LSAMP, RPS6, HSP90B1, GAPDH, DDX1, LINGO2, EXT1, THSD4, TPT1, RPL19, RPL34, RPS3, MSI2, RPS19, RPL38, CEMIP, BICD1, PLAT, PTPRD, PRKCA,
RBMS3, TMSB10, RPS27, RPLP1, CALR, P4HB, RPS24, NALF1, TRIO, NREP, NUCKS1, RPL37, ST6GALNAC3, GREM2, NPAS2, RPL37A, IGFBP5, RPL27, S100A9, PACS1, FTL, GNAS, TBX2, LRFN5, RPS17,
RPL31, BMPR2, FRMD4A, RPS15, RPL36A, COL1A1, PTPRE, B2M, RPS2, RPL36, RPL35, SIK2, ACTG1, DCAF7, RPL35A, RPS29, RGS5, RPL17-C18orf32, SOX4, CPED1, HSPA5, ACBD6, CADM2, TCF7L2, SSH2,
CUX1, RACK1, KCTD16, RPL28, FNDC3A, LRRFIP1, RPL12, CAMK1D, RPS12, ZXDC, GCC2, HNRNPUL1, RPS27A, GLG1, LGR5, CADM1, TIMP2, FNDC3B, RPL26, TRIM24, DNAH14, RPS16, CRH, RPS14, VIM
